Screen: Cell-essential genes in RenCa
Species: Mus musculus
Database: BioGRID ORCS
Cells: RenCa (Mouse kidney carcinoma cell)
Setup: Timecourse, 24 Days
Phenotype: cell proliferation
Library: mTKO (mouseTKO) (CRISPRn, knockout, Cas9)
Format: Pool, negative selection
Genes scored: 19466
Analysis: BAGEL
Hit criterion: Score.1 (Bayes Factor) > 5.0
Study: Lawson KA (2020), PMID 32968282

Hits (1982):
Rpl10, Dtymk, Tubb5, Pafah1b1, Nedd8, Dync1h1, Snrpg, Rack1, Chek1, Eif3i, Bcs1l, Qars1, Ppan, Gtpbp4, Polg2, Uqcr10, Magoh, Atad3a, Psma2, Mybbp1a, Rps14, Tk1, Etf1, Tubg1, Mrps24,
Copa, Supt16, Dhdds, Polr3k, Isg20l2, Rpsa, Rrm1, Hars1, Sod2, Ncbp2, Lrr1, Polr1c, Pcid2, Uba1, Pold3, Efl1, Rps16, Eif6, Polr3h, Rpl8, Exosc5, Hmgcs1, Adar, Yars2, Psmg4,
Cse1l, Rpl23, Gpn1, Rpl13, Rngtt, Naa25, Arcn1, Sod1, Aldoa, Psma4, Utp23, Top3a, Brf1, Abce1, Banf1, Mrps21, Nol9, Vcp, U2af1, Thg1l, Ddx10, Pfn1, Rad9a, Pcna, Ubl5,
Ruvbl1, Cdc16, Wdr12, Wdr73, Itgav, Dapk3, Gfm2, Wdr33, Ssu72, Mre11a, Dnaaf5, Utp4, Bub1b, Cdk1, Prc1, Zfp407, Atp6v1e1, Ears2, Pwp2, Arpc4, Smu1, Ftsj3, Hspa9, Xpo1, Polr2c,
Ubtf, Rpia, Krr1, Gins3, Cad, Mrpl43, Naa15, Dhx9, Pnpt1, Rps19, Atp6v1b2, Polr3c, Atp6v0c, Rpl14, Tfb1m, Mtor, Wdr82, Numa1, Lsm7, Ndor1, Cpsf2, Rps3, Dkc1, Myh9, Ciao1,
Ddx49, Polr2l, Gtf2h3, Mrpl20, Dbr1, Iars1, Ran, Aasdhppt, Zcchc7, Prmt1, Rpl10a, Rpp38, Polr2h, Dnajc2, Gapdh, Mtrex, Eif2b3, Timm17a, Exosc7, Chaf1b, Wdr18, Luc7l3, Adsl, Actr10, Rfc3,
Dnajc19, Ccna2, Rangap1, Nup160, Ufd1, Eif2s3x, Fars2, Prpf38b, Mgat1, Psmb6, Wdr5, Ak6, Chordc1, Emg1, Rbx1, Uqcrc2, Rabggtb, Alg2, Tsr2, Cdk7, Birc5, Wdr1, Gpn3, Eif2s1, Naa20,
Ggps1, Uba2, Cnot3, Uso1, Prelid1, Gmppb, Sbds, Cct7, Rpl4, Ciao2b, Tti2, Wdr43, Rps11, Uqcrq, Phb1, Dars2, Nip7, Cox20, Copg1, Psma6, Ndufb11, Tomm40, Prmt5, Sec61a1, Tsen54,
Kat8, Rpl19, Mrpl12, Ddx20, Mrps11, Rpl13a, Nars2, Mad2l1, Fbl, Sfi1, Atp5f1a, Ddx54, Mrps27, Cmtr1, Cars2, Erh, Ncbp1, Hcfc1, Rfc5, Psmb1, Toe1, Heatr1, Psmb7, Rps13, Phf5a,
Aurka, Ppil4, Rad51, Ctr9, Hspa5, Tut1, Tma16, Ddx55, Wars2, Gtf2h2, Rps5, Snrnp200, Txn1, Phb2, Polr3e, Rcl1, Spc25, Pmpcb, Tamm41, Eif2b2, Atp2a2, Utp15, Dhx15, Mfn1, Hsd17b10,
Rock1, Ncapd2, Psmb4, Fen1, Dctn5, Eef1a1, Napa, Timm44, Sf3a2, Hnf1b, Rac1, Dohh, Cct3, Sf3b3, Plk1, Cap1, Supv3l1, Copb2, Ebna1bp2, Ruvbl2, Mars2, Sf3a3, Ndufb9, Dnm2, Hinfp,
Tango6, U2af2, Mrpl4, Iscu, Nudt21, Exosc2, Top2a, Rrm2, Dctn6, Mrpl55, Ddx24, Cinp, Bora, Polr3b, Atp5f1b, Ppp1cb, Ptcd3, Uqcrfs1, Hspd1, Tonsl, Nup214, Polr1b, Mcm6, Pax8, Pars2,
Thoc2, Acad9, Dars1, Ints11, Nrf1, Snrpd1, Ahctf1, Mettl16, Prim1, Psma3, Lsm10, Mtrf1l, Ddx18, Srsf1, Cox18, Snrpd2, Tbca, Umps, Cdipt, Topbp1, Oxsm, Snapc5, Smc3, Haus1, Rrp12,
Thoc3, Sf3b5, Rpp30, Smc1a, Kif4, Rpl18a, Trappc5, Letm1, Rtf2, Rpn1, Mak16, Bud31, Txnl4b, Pes1, Psmb2, Ddx19a, Triap1, Ube2n, Mrps2, Mrpl11, Ccnf, Dnm1l, Nop58, C1d, Chmp4b,
Gemin6, Rpa1, Lage3, Ndufs8, Xrn2, Orc1, Oip5, Wdr55, Sacm1l, Cenpi, Shq1, Strap, Nup85, Rbbp4, Snrpe, Scap, Foxm1, Rps9, Pgk1, Eif5, Exosc4, Tsg101, Trmt6, Nup43, Eif5a,
Ube2i, Psmb5, Dolk, Ripk1, Hnrnpl, Tbl3, Kif20a, Ddb1, Isy1, Hyou1, Txnl4a, Mms19, Rpl28, Trpm7, Rbbp6, Mrpl57, Mrps30, Hnrnpk, Fbxo5, Nat10, Nol10, Aars1, Pyroxd1, Mcm7, Tcp1,
Haus5, Mtpap, Utp20, Anapc4, Abt1, Mrps22, Pdss2, Nae1, Nup205, Anapc11, Preb, Tent4b, Ndufa13, Nup93, Prelid3b, Trappc1, Hgs, Tinf2, Rpl35a, Dcaf13, Copz1, Qrsl1, Tufm, Actr6, Lsm2,
Cdc123, Rbm25, Tyms, Mrpl17, Fcf1, Ipo13, Ybey, Taf1c, Snrpd3, Slc3a2, Nol11, Cdc45, Eef2, Dhfr, Rps20, Prpf8, Rpl11, Hnrnpu, Bccip, Hars2, Rpp40, Dtl, Mcmbp, Bard1, Mepce,
Thap11, Tsr1, Psma7, Rsl24d1, Igbp1, Pola2, Cenpm, Nmd3, Nubp1, Lars2, Cenpn, Ndufs2, Pdss1, Bms1, Rcc1, Ppp1r8, Zbtb8os, Psma5, Cdc27, Gemin4, Sdad1, Mrps5, Eif3g, Aurkb, Dhx33,
Dph6, Pop4, Nuf2, Polr1d, Ccnb1, Cdc37, Polr3a, Mars1, Srbd1, Cct4, Wdr74, Mipep, Pwp1, Hus1, Lsm3, Dnlz, Mrps15, Gtf2a2, Mrpl18, Ngdn, Gtf2b, Mvd, Ppp1r12a, Sec63, Rfc2,
Pprc1, Atp5f1d, Cox6c, Ints4, Haus7, Rad17, Ppa1, Pak1ip1, Med14, Ndufab1, Cct5, Bap1, Glrx5, Ptpa, Zpr1, Ddx56, Las1l, Rpl7a, Cct8, Taf11, Mrm2, Cct2, Ercc2, Nle1, Uqcrb,
Supt4a, Srrm1, Exosc10, Coa7, Mrpl52, Actr2, Nxf1, Sap30bp, Mcm2, Trmt112, Timm13, Tubgcp4, Rnasek, Med11, Skic8, Prpf38a, Dut, Mrps9, Mvk, Thap12, Mphosph10, Polg, Arpc2, Sart3, Uxt,
Lars1, Gmps, Prkra, Micu1, Wdr36, Vhl, Ndufaf5, Exosc8, Polr2f, Gatb, Wdr3, Cdk9, Rpain, Rae1, Atp6v1a, Ss18l2, Kpnb1, Eif4a1, Rpp21, Mrpl41, Kif11, Oxsr1, Mecr, Mrpl33, Snrnp25,
Cdc26, Coq7, Romo1, Sec22b, Mrps34, Orc4, Dis3, Anapc1, Bub3, Ctcf, Mrps25, Ndufs1, Psmc5, Wee1, Tmem258, Dimt1, Wdr75, Clpp, Ppp4c, Ndc80, Cops4, Idh3a, Cpsf6, Bud23, Utp6,
Nubp2, Ndufs5, Smc4, Sys1, Exosc3, Rpf2, Polr3d, Snrpa, Ect2, Rpap2, Zcchc9, Pelo, Pggt1b, Opa3, Kdsr, Lcmt1, Csnk2b, Snupn, Spc24, Timm50, Cdc42, Yju2, Rps21, Ttk, Mphosph6,
Tafazzin, Aurkaip1, Sf1, Mcm5, Rnmt, Yae1d1, Taf13, Mrps12, Mtr, Smndc1, Aars2, Smc2, Lonp1, Ppp2ca, Iars2, Mrto4, Ddx47, Ttf1, Actl6a, Tbcb, Xab2, Mrpl47, Vrk1, Nfyc, Crkl,
Hdac3, Man1a2, Nudcd3, Ndufaf3, Rpl27a, Kif18b, Grpel1, Sp140l2, Spcs2, Atp6v0d1, Cdc73, Dpagt1, Mrpl44, Rps2, Ncapg, Rrp36, Atpaf2, Tfdp1, Dap3, Slc30a9, Yars1, Ube2c, Mettl14, Actr3, Pno1,
Rpl31, Naca, Dnajc13, Psmc1, Pold2, Snrnp70, Rpl23a, Uba3, Gspt1, Polr1a, Hmmr, Mrps26, Ctdp1, Ccnk, Mrps14, Ppa2, Kars1, Vps29, Mtif2, Kri1, Cltc, Ykt6, Cyfip1, Ptar1, Traip,
Gins2, Ahcy, Dynlrb1, Get3, Cpsf3, Pdcd7, Ddx11, Pnkp, Ndufa2, Mrpl37, Atp5pb, Impdh2, Tefm, Trmu, Ipo11, Ndufb4, Gnb1l, Ube2m, Gtf3c5, Npat, Eif3m, Mtg2, Ppil2, Ndufaf6, Osgep,
Psmd1, Prorp, H2az1, Eif1ad, Crls1, Polr1g, Haus2, Pnisr, Psmc3, Mrpl35, Mrpl38, Snrnp40, Slc25a26, Dhps, Vps25, Ddx3x, Rpl24, Mrpl23, Wdr77, Ufc1, Grwd1, Elac2, Dcaf1, Prim2, Gars1,
Tiprl, Clp1, Tomm70a, Mtrr, Srp9, Arfrp1, Spcs3, Gps1, Ndufv1, Ptcd1, Coq4, Fis1, Ndufs3, Aqr, Prpf19, Sbno1, Cebpz, Rrn3, Sf3a1, Cfap298, Ndufa1, Trmt61a, Gnl3, Slc35b1, Rps29,
Map3k7, Tmed2, Ttc1, Zfp207, Polr2g, Bola3, Nars1, Pmvk, Imp3, Arl2, Urod, Rpl38, Vps4b, Sde2, Rps25, Sf3b4, Mrpl21, Hemk2, Snapc3, Mrpl42, Rps7, Vmp1, Gtf2h1, Dad1, Cflar,
Med17, Mat2a, Exoc3, Nop2, Nsmce3, Sco1, Pelp1, Slu7, Mrpl48, Pdcd11, Alg1, Trmt10c, Ndufaf7, Myo9a, Clasp2, Pabpc1, Haus6, Eif2b4, Gnl3l, Rft1, Pole2, Kif23, Isca2, Ankle2, Eif3e,
Ctps1, Mastl, Coq2, Orc5, Dr1, Trnt1, Rpl27, Anapc5, Cops3, Drap1, Lsm4, Brix1, Noc3l, Atp6v1g1, Rpl7, Farsb, Usp18, Gpn2, Ints1, Ddx28, Dusp12, Dcp1a, Timeless, Rars1, Huwe1,
Lsm5, Ercc3, Hscb, Racgap1, Incenp, Armc7, Prpf6, Foxred1, Eif3b, Rcc1l, C1qbp, Nrbp1, Xrn1, Rrs1, Bysl, Taf5, Rbm39, Ndufb5, Copb1, Dhodh, Ndufb8, Rheb, Rad1, Pmpca, Gfpt1,
Polr2e, Mrpl3, Urb1, Uba5, Mrpl15, Uqcrc1, Setd1a, Yme1l1, Atp5po, Stx5a, Nup62, Ddx59, Lin54, Exosc9, Cenpe, Ubr5, Lsm11, Ppie, Rpusd4, Coasy, Nifk, Adat2, Anapc2, Cenatac, Atp5f1c,
Cyc1, Nsun5, Eef1g, Eif2b1, Aamp, Rnf40, Imp4, Polr1h, Nploc4, Rpl22l1, Rbm19, Ska2, Mdn1, Ythdc1, Cox16, Eral1, Top1, Taf1a, Cenpa, Srp72, Sae1, Ecsit, Fau, Cript, Pabpn1,
Cenpo, Pop7, Mims1, Uhrf1, Tpi1, Gfm1, Vps35, Vars2, Pam16, Txnrd2, Cdc6, Surf6, Nob1, Psmb3, Nol6, Eif4a3, Slc35a1, Mad2l2, Ppwd1, Dph5, Sec13, Farsa, Nsf, Brat1, Utp11,
Paics, Nop9, Ddx6, Sympk, Smc5, Mrps18a, Flii, Mms22l, LTO1, Parn, Anapc15, Psmd13, Rpl12, Smg5, Dctn4, Snrpb, Ttc27, Gnl2, Rrp1, Trappc8, Psmd11, Supt5, Cars1, Kat5, Ndufv2,
Rpl17, Snapc4, Arih1, Trappc4, Pik3r4, Cds2, Ndufa3, Mrps18b, Med26, Mocs3, Rnf20, Tars1, Ndufaf1, Ppp1r10, Rmi1, Tubb4b, Cpsf1, Tgs1, Ndufa10, Dnajc8, Nudc, Cenpw, Ndufa6, Ddx21, Atp6v0b,
Ddx5, Prpf4, Cox15, Psmc6, Tubgcp2, Coa6, Tsen2, Ints8, Nop10, Ttc4, Eapp, Echs1, Mrpl46, Mrps6, Nucleolin, Nus1, Atp5me, Uri1, Ell, Taf2, Cog3, Hspa8, Hnrnpf, Rps4x, Psma1,
Slc25a3, Skp1, Rpf1, Cdc7, Rbbp5, Mrpl13, Sars1, Pdcd6ip, Vac14, Ecd, Ticrr, Exoc4, Med6, Psmd4, Rpl30, Srp14, Mrps16, Myc, Zbtb35, Casp8ap2, Med22, Thoc1, Telo2, Heatr3, Ctc1,
Psmd7, Atp5mf, Strip1, Aifm1, Rpl7l1, Polrmt, Lsg1, Cul3, Cops5, Nrdc, Upf1, Eftud2, Mogs, Rad21, Taf1b, Nelfb, Cenph, Coq8b, Pfdn2, Gtf2f2, Fam50a, Nom1, Atr, Pfdn5, Setd2,
Rpl37a, Cenpl, Fnta, Isca1, Scfd1, Utp18, Dhx37, Mis18a, Rps12, Cenpp, Polr3f, Cdc5l, Rsl1d1, Thoc5, Tln1, Ppme1, Psmd6, Tbc1d10b, Ints2, Pold1, Ppp1r15b, Mcrs1, Rad50, Fignl1, Tardbp,
Mrps33, Tbcd, Pisd, Cox19, Cox6b1, Rbck1, Snip1, Dync1i2, Nop53, Adat3, Edc4, Pgam1, Slc33a1, Utp3, Urb2, Tprkb, Znhit6, Upf2, Med10, Ints13, 43715, Nckap1, Mrpl45, Atp5pf, Sf3b6,
Lsm8, Rps8, Trib3, Wnk1, Rps28, Phax, Rrp7a, Higd2a, Gclc, Ska1, Mrps35, Ltv1, Dnaaf10, Clns1a, Coq5, Med4, Mrpl24, Fxn, Nampt, Osbp, Elp6, Cox4i1, Mrps10, Spdl1, Eif2s2,
Fadd, Abcb7, Cfap20, Nubpl, Iba57, Gins4, Psmg3, Fdx2, Mrpl51, Riok1, Ppp1ca, Ndufs7, Rbmx2, Capzb, Nolc1, Ddx51, Tex10, Ints9, Ndufa11, Larp4, Trim37, Esco2, Rbm22, Ssbp1, Wrap53,
Kansl1, Sec11a, Sdhd, Ckap5, Ddx1, Nhp2, Polr2i, Exosc1, E4f1, Guk1, Wbp11, Haus3, Lin52, Mrpl27, Wdr7, Ik, Med12, Ndufa8, Map2k4, Med21, Mrpl53, Yrdc, Fntb, Sfpq, Tcof1,
Rps15a, Sepsecs, Trub2, Mrpl22, Elp1, Tmed10, Srsf7, Rfc1, Terf2, Pgd, Rpl35, Gtf3c4, Dnajc17, Sem1, Alg14, Rpl36al, Mrpl34, Hjurp, Idi1, Snrnp27, Rnf113a1, Snrpf, Stoml2, Spout1, Ssrp1,
Wdr46, Rptor, Med8, Trir, Snap23, Rpa3, Psmd14, Hypk, Nedd1, Smc6, Tgif1, Rpl18, Mkrn2, Sdhb, Med20, Kin, Arpc3, Psmc2, Eprs1, Usp8, Tfam, Rad51d, Rfc4, Dmac1, Ccdc59,
Rnaseh2c, Naf1, Ipo7, Slc25a51, Ppp6c, Usp39, Unc45a, Trit1, Pole, Smarca5, Dctn2, Trappc11, Ndufb10, Rpl37, Cox10, Cand1, Cmpk1, Zfp622, Ranbp3, Rab7, Srsf10, Nop14, Cnot8, Slc39a10, Ufl1,
Mettl3, Nvl, Nufip1, Lin9, Rev3l, Pgs1, Naa30, Nup133, Nup54, Chchd1, Rpa2, Cog1, Ndufa5, Ccdc174, Orc6, Tecr, Polr2j, Esf1, Kif14, Serbp1, Eef1e1, Cdc23, Dna2, Mettl17, Trmt5,
Tomm22, Mrpl19, Ddx41, Fastkd5, Mesd, Gins1, Rpp14, Rplp1, Rad54l2, Icmt, Naa10, Haus4, Noc2l, Cdk5rap2, Pfdn6, Xrcc3, Nkap, Mrpl49, Sdha, Tnpo3, Rnaseh1, Odr4, Ewsr1, Csnk1a1, Ndufaf8,
Ing3, Rpl6, Wdr83, Taf1d, Fbxo3, Urm1, Elp2, Mrpl40, Exoc1, Tial1, Ppp1r11, Dph2, Wdr25, Mrpl32, Noc4l, Pet100, Virma, Mrpl50, Rabggta, Nol12, Polr1f, Ncaph, Dmap1, Ciao3, Mcm3,
Dbf4, Amd1, Bdp1, Gtse1, Mcph1, Gpatch4, Anln, Psmd8, Prpf31, Ddx52, Clasrp, Tpt1, Pdrg1, Pik3c3, Ndufc2, Naa50, Wars1, Btaf1, Mtrfr, Brf2, Hsp90b1, Tbce, Vcpip1, Cox5a, Nup88,
Mtg1, Mis18bp1, Gpkow, Cdca8, Gtf3c1, Spag5, Cactin, Ascc2, Nelfcd, Epc2, Tomm7, Rad51c, Nsmce1, Tmem208, Espl1, Dhx38, Snw1, Dhx36, Pgm3, Med18, Afg2a, Zzz3, Pcyt1a, Eif3h, Atp1a1,
Cdk12, Coq3, Zc3h8, Snrpa1, Eif3c, Ndufa9, Rps26, Atp6v1c1, Pinx1, Samm50, Sp1, Zwint, Pard6b, Chd4, Timm29, Otud5, Ice1, Rpl34, Mmachc, Cr1l, Pop5, Rps17, Smg6, Paf1, Brap,
Noa1, Ubr4, Pak2, Uqcc2, Twnk, Atp2b1, Sf3b2, Mrpl39, Mcm4, Rrp15, Yeats4, Rars2, Eif5b, Mcat, Ncaph2, Mapk14, Ncapg2, Srcap, Ndufc1, Coq6, Rpl32, Chmp2a, Sugt1, Sprtn, Pcf11,
Wac, Mrps18c, Stk11, Gak, Zfp106, Rab6a, Nkapd1, Dcps, Srsf2, Ncapd3, Taf12, Ints14, Ndufaf4, Ctnnbl1, Cirsr, Sytl3, Elp4, Tsen15, Snrpc, Lin37, Casp8, Elp5, Ep300, Knl1, Mrps28,
Timm22, Ints7, Fig4, Pomp, Polr1e, Denr, Hmgcr, D8Ertd738e, Eefsec, Suds3, Mnat1, Uspl1, Metap2, Ccnh, Taf10, Ints3, Vma22, Cxxc1, Oxa1l, Brpf1, Rtn4ip1, Nup107, Crnkl1, Rfk, Commd3,
Mrm3, Nol7, Ska3, Trappc3, Nono, Cstf1, Nsmce2, Pnn, Recql4, Sptlc1, Naa35, Pstk, Lemd2, Tipin, Rps15, Polr2d, Pkm, Glrx3, Mrps31, Nsmce4a, Nfyb, Gbf1, Gosr2, Rbm14, Slc2a1,
Sdhc, Snapc1, Eif4e, Srp19, Mrpl16, Tada2a, Egln1, Elob, Ten1, Npm1, Atp6ap1, Fsaf1, Sap18, Cdc20, Taf6, Ganab, Fech, Hspa14, Sptlc2, Timmdc1, Eif3f, Sars2, Ppp2r1a, Sptssa, Ppat,
Hccs, Cog7, Vars1, Mis12, Lamtor2, Mrpl28, Rpl26, Srp68, Zmat5, Afg3l2, Nsun4, Ppcs, Fzr1, Ccm2, Immt, Yy1, Usp36, Zfc3h1, Cul2, Mrpl36, Kdm8, Rnaseh2b, Rrp9, Ssb, Sf3b1,
Mterf4, Nfs1, Atrip, Mrps17, Pdcl, Rbm48, Ndufb7, Slc38a2, Gtf3c3, Zbtb11, Mmadhc, Nop16, Bub1, Atp6v1h, Ccdc86, Mob4, Crcp, Rbm28, Palb2, Pdpk1, Dcp2, Ccdc12, Atp6v1f, Lamtor1, Golt1b,
Gatc, Kcnk5, Kcmf1, Slc7a6os, Brd8, Metap1, Tcea1, Arhgef7, Ep400, Nelfe, Haus8, Sdhaf2, Tars2, Tsfm, Tbp, Anapc13, Rps19bp1, Srpk1, Uqcc1, Leng1, Cdca5, Cwc15, Mrpl30, Rtcb, Manf,
Ddx27, Nutf2, Sp140, Luzp1, Hapstr1, Timm8a1, Rtf1, Ddost, Fasn, Mrrf, Cep85, Htatsf1, Nsa2, Ndufb6, Fam204a, Alyref, Ppp1r7, Srsf3, Fdxr, Thoc6, Malsu1, Cpsf4, Brca2, Mrpl54, Fkbp1a,
Rnf4, Mllt3, Cdc40, Mrpl10, Ercc6l, Eif3d, Bop1, Tmed9, Smn1, Chmp6, Cmtr2, Mlst8, Msto1, Mrpl2, Jun, Ndufb2, Lig3, Rps27, Dctn3, Ufm1, Mbtps1, Coa5, Srrd, Eif2b5, Zfp593,
Taf3, Sp110, Rbm10, Cops2, Brk1, Fip1l1, Rplp0, Txn2, Hnrnpc, Vbp1, Bnip1, Cep55, Cdk4, Cstf3, Ndufb3, Lrpprc, Zbtb14, Atf7ip, Rnf31, Sub1, Srfbp1, Dmac2, Med27, Nup153, Atp5f1e,
Tmem70, Fdx1, Eri1, Nbn, Snf8, Cops6, Rps18, Plrg1, Ctu2, Psmd12, Csk, Srrt, Cnot1, Prkrip1, Usp5, Polr2b, Alg11, Ube4b, Slc35a2, Mrps7, Kifc1, Rbm17, Rnaseh2a, Ubxn2a, Donson,
Chd8, Rbm42, Cycs, Snrnp48, Tnpo1, Med16, Dux, Ipo9, Mib1, Cyb5r4, Dazap1, Get1, Timm23, Cog5, Atic, Med31, Lyrm4, Aspm, Snu13, Dhx30, Rnpc3, BC005624, Mterf3, Tsen34, Pi4kb,
Erbb2, Cramp1, Rtraf, Zbtb7a, Rnh1, Xrcc2, Sbp, Spcs1, Pola1, Cox11, Fh1, Slc7a6, Rbmxl1, Ogdh, Sbpl, Ppp6r3, Sephs2, Pfas, Kmt5a, Seh1l, Chmp5, Med24, Ccdc137, Skp2, Rpl29,
Tfrc, Rnf8, Kras, Ciapin1, Rragc, Mrpl58, Uqcr11, Dnajc9, Tada3, Nfrkb, Trim28, Naa38, Btf3, Washc2, Sp140l1, Dph3, Atp6v1d, Gtf2a1, Pa2g4, Zfp998, Brd4, Anapc10, Slc16a1, Vma12, Zwilch,
Mpdu1, Cdk11b, Mybl2, Znhit3, Nop56, Atp5mg, Ggnbp2, Cfdp1, Rint1, U2surp, Gemin8, Ufsp2, Dnajc11, Rnps1, Knstrn, Atp6ap2, Hectd1, Psmd3, Zc3h18, Pum1, Cenpu, Rpl3, Ldha, Fbxw11, Zfp574,
Mthfd1, Gemin7, Ptp4a2, Gart, Mto1, Setdb1, Gemin2, Mtif3, Ascc3, Eif1, Uros, Gtf2f1, Gnl1, Sec62, Rbbp8, 43529, Eif4enif1, Duxf3, Supt6, Cenpk, Psmc4, Kdm5c, Srpra, Ugp2, Mtfmt,
Tfip11, Pop1, Polr2m, Zmat2, Stx18, Prpf4b, Lmnb1, Tti1, Txndc17, Atp5pd, Zw10, Banp, Abcf1, Ddx31, Ptpn11, Snrnp35, Rpp25l, Prkar1a, Ints5, Pitrm1, Mtx2, Gadd45gip1, Rpn2, Gtf3c2, Gpi1,
Coa3, Get4, Snapc2, Sart1, Brd2, Ppcdc, Bcas2, Fermt2, Med30, Caml, Zc3h4, Ankrd49, Ric8a, Tarbp2, Exoc2, Cog4, Pmf1, Pdcl3, Prdx1, Eif4g2, Larp7, Gtpbp3, Cdc25b, Tfb2m, Washc5,
Wwtr1, Rictor, Nadk2, Ugt1a1, Zfp830, Clspn, Kdelr2, Stmn1, Gtf3c6, Cherp, Ccdc93, Chchd5, Chchd4, Eif3a, Syf2, Ppp2r2a, Vps72, Mrpl9, Exoc8, Yeats2, Map2k3, Erbb3, Znhit2, Rps27a, Rpl5,
Ipo5, Micos13, Keap1, Cers2, Rad23b, Api5, Hnrnph1, Foxk1, Rpap1, Map2k7, Map3k1, Cwc27, Gng5, Nasp, Utp14a, Eny2, Emc3, Ogt, Tmem126b, Fbxo22, Rif1, Kctd10, Poldip2, Aen, Txnrd1,
Hbs1l, Flad1, Stn1, Uqcc3, Ylpm1, Fdps, Sim1, Cip2a, Nup155, Psmd2, Gar1, Gm9923, Dhx8, Tas1r1, Dis3l, Cdk5rap3, Nelfa, Zc3h3, Chtf8, Rbm18, Cox5b, Clpx, Dnaja3, Pdhb, Rrp8,
Prpf40a, Terf1, Lig4, Zfp687, Vmn1r19, Znhit1, Myl6
